Set: DYRK1A
Species: Homo sapiens
Database: Harmonizome dataset LINCS L1000 CMAP CRISPR Knockout Consensus Signatures
Description: dual-specificity tyrosine-(Y)-phosphorylation regulated kinase 1A. This gene encodes a member of the Dual-specificity tyrosine phosphorylation-regulated kinase (DYRK) family. This member contains a nuclear targeting signal sequence, a protein kinase domain, a leucine zipper motif, and a highly conservative 13-consecutive-histidine repeat. It catalyzes its autophosphorylation on serine/threonine and tyrosine residues. It may play a significant role in a signaling pathway regulating cell proliferation and may be involved in brain development. This gene is a homolog of Drosophila mnb (minibrain) gene and rat Dyrk gene. It is localized in the Down syndrome critical region of chromosome 21, and is considered to be a strong candidate gene for learning defects associated with Down syndrome. Alternative splicing of this gene generates several transcript variants differing from each other either in the 5' UTR or in the 3' coding region. These variants encode at least five different isoforms. [provided by RefSeq, Jul 2008] (NCBI Entrez Gene Database, 1859)
Link: https://ncbi.nlm.nih.gov/gene/1859
Set type: gene perturbation
Association: gene-gene associations by differential expression of gene A following perturbation of gene B
Measurement: gene expression by L1000 assay

Increased expression (249):
HS2ST1, SNX7, PCP4, DLK1, CCND1, PRUNE2, TXLNA, ENC1, SFN, RNPS1, MBOAT7, PITX3, GPSM2, PENK, RPS4Y1, KRT5, EFNB2, DACH1, RAD23B, PLBD1, DIRAS3, TSPYL5, TMEM158, PSRC1, MYBL1,
ZNF318, LTF, DNAJA3, NSMF, NMU, TRAPPC3, G6PD, NELFB, ITGA8, TYMS, RNF167, S100A2, NIBAN1, AUTS2, KRAS, CDC42EP3, MMP7, TRIM28, RACGAP1, TPSAB1, LGALS1, RHOBTB3, EFHD2, RANBP1, TYRP1,
ABHD2, GNG10, DDAH1, LTBP1, ZNF652, LMNB1, SERPINI1, SORL1, ABHD17A, PAN2, P3H2, TUBA4A, NDRG3, FKBP10, ZDHHC4, PPP1R3C, S100A12, MEIS2, NUSAP1, FGFR1, HMGN4, SLC2A4RG, TSPAN12, BIRC5, IL13RA2,
NUCKS1, SCG5, NR1D2, ZNF91, LCN2, PDIA3, H2AX, COL9A2, ARID4A, AAGAB, RNF43, DGKZ, CDC7, TBL1X, FBN2, SLC25A24, TSPO, MCM2, HAS2, DENND2B, TSPAN5, ANKRD27, EPHA4, LBR, FPR1,
GBE1, H2AZ1, PKP1, CAMP, PTP4A2, CSK, SLC75A1, PHACTR2, STK38, DHFR, GINS1, FGFR3, FBXW2, IKZF1, GALNT1, IMPA2, SSX2IP, CDK8, DPYD, KANK1, CHAC1, HDAC1, FST, FSTL1, DEK,
POLE3, KIT, SERPINE2, PCOLCE2, RAB27A, ZWINT, NPM3, KIF20A, ATP11B, LYN, ACSM3, ZNF264, PLPP3, SSBP2, PTK2B, SLC5A6, CD84, KRT14, CA12, PROM1, PHYH, YKT6, NKX3-1, CNNM3, TRAF5,
SMARCD2, CACNA2D2, HIRA, LOXL1, SLC27A3, DNMT1, DSP, SLC7A1, LMNB2, MTCL1, RPA1, RGS4, POLR2L, ATP13A3, CSTA, TRMT5, FCER1A, DGCR8, GATAD2A, DENND4B, PKM, HSDL2, SLC37A4, RORA, CKAP4,
PHC2, IDH2, AMD1, AMIGO2, CTDNEP1, PLCB3, HTRA1, NFIC, EXPH5, ZNF329, RIPOR2, PPM1H, CHST2, PXMP4, CEP55, AKAP8, KCTD14, MYL1, AKR7A2, CSF3R, LILRA2, PTBP1, BCL2, CTBP1, TRH,
UFL1, TIPRL, ANXA6, ELOVL6, ANP32E, MCM6, BTF3P11, USP14, RPIA, TGOLN2, BASP1, MAGED1, RNASE2, BCL11A, LTBP2, RAPSN, CCDC47, PRR16, DLGAP4, ZNF580, SLC11A1, BIN2, INTS3, ELAPOR1, MAD2L1,
KDM5D, CCNB2, NRIP3, S100A8, PHKA1, TMEM147, CCNF, PTPA, TACSTD2, TACC3, KRT16, SMURF2, KIF4A, APMAP, APOC1, BCHE, TARP, PDLIM7, PDPK1, ADARB1, CEP70, TSPOAP1, SIX2, SLC16A7

Decreased expression (250):
IFI27, ATF3, SELENOP, ADH1B, NUDT9, XIC, C3, CDKN1A, H2AC6, TCIM, HSPA1A, HSPA6, SPINK1, EEF1A2, MAFB, CP, H1-2, HSPB8, IFIT1, HSP90AA1, DEPP1, EIF5, CHIC2, RGCC, RAB9A,
SPRED2, SPON1, COL15A1, KLF6, TSC22D1, CYP4B1, AKR1B10, CLIC5, KYNU, FABP4, APOD, ABCG2, SLC30A1, FGB, MTUS1, GCNT3, DCN, SFRP1, ISG15, XPO7, MX1, DEFB1, ELL2, TM4SF4, TSPAN8,
AREG, CTSC, SLC1A1, FIS1, THBS2, ADIRF, TSPAN13, HLA-DRA, IFI44L, RALB, MCL1, TM4SF1, L1CAM, CLU, CFH, GPRC5A, HOXC6, PRNP, CXADR, HSPD1, ATP6V1C1, CLCA4, EGR2, CD55, AFF1,
DAXX, ALDH1A1, F2RL1, SCGB2A1, ENPP2, JPT1, HSPA4, BIRC3, TFRC, CCN2, EGR1, IFIT3, MATN2, AQP1, CYP1B1, MIR22HG, ARHGEF3, TSPAN3, PLAAT3, IFI16, LMCD1, TAGLN2, ANO1, PDK4, MMP1,
MRPL18, FA2H, PCK1, CDH1, FOXO1, IL32, DNAJB9, LUM, CRYAB, NPY1R, GPNMB, RRAD, H2BC5, DUSP5, NLGN4X, GPR137B, HSPH1, BEX4, ITM2C, DNAJB4, ANXA1, EGFL6, ITGA6, PMAIP1, FHL2,
ARL14, GLRX, E2F2, RARRES1, LXN, GPX3, PLAT, TRAM1, GSN, CMAHP, OLFM1, ASPN, MXRA5, EPCAM, KRT20, C1S, BTG3, EIF2S3, PPA1, HSBP1, CCL21, RBMS1, SASH1, GADD45A, EMC2,
PALLD, RAB1A, SPARCL1, C7, MVP, ABHD4, ACKR1, DST, STOM, DMTF1, GEM, SLPI, ASPH, LGALS4, TSPAN1, CD93, SERPINA5, UPK1B, DENND1B, RGS5, LHFPL6, SHC1, DCTN6, UBE2B, IL1R1,
HSP90B1, SERPING1, CADM1, SFRP4, TCF4, MAP1LC3B, AGTR1, ADAM10, RSAD2, CORO1C, RPS27L, ABCA8, FMOD, TRIM22, LRRFIP1, HMGCS1, ID2, ADGRG2, HNMT, ALDOB, PELI1, FGA, BST2, CFI, MGLL,
FGG, WNK1, MFAP5, ARPP19, C14orf132, SEC14L1, PPP1R16B, TNFSF10, EMP1, ETNK1, WDR26, A2M, MYO1B, RBM5, ZNF706, GRB7, CTTN, BTG2, AIM2, TMED10, MUC5B, AHNAK, EFNA1, ACTA2, PIEZO2,
CYB5A, TIPARP, GPD1L, UTP3, MAB21L2, TNNC1, CALCRL, LAMTOR3, KRT81, GMFB, ITIH5, CD40, ID3, CLDN1, THBD, NEU1, MAL, TFF1, PDGFRL, SP110, GLUL, TXNL1, CLDN7, CASP7, ETS2
